Organism: Homo sapiens
Source: Enrichr library LINCS L1000 Chem Pert
Set type: genes differentially expressed after treatment with a drug or compound
Resource: https://clue.io/

Up-regulated or higher (111):
- ABHD2 (abhydrolase domain containing 2, acylglycerol lipase)
- ADAP1 (ArfGAP with dual PH domains 1)
- ADRB3 (adrenoceptor beta 3)
- ALDH3A1 (aldehyde dehydrogenase 3 family member A1)
- APOE (apolipoprotein E)
- ARHGAP28 (Rho GTPase activating protein 28)
- ASCL1 (achaete-scute family bHLH transcription factor 1)
- ATP6V1C1 (ATPase H+ transporting V1 subunit C1)
- BATF (basic leucine zipper ATF-like transcription factor)
- BAX (BCL2 associated X, apoptosis regulator)
- BIN3-IT1 (BIN3 intronic transcript 1)
- BRCA2 (BRCA2 DNA repair associated)
- CA12 (carbonic anhydrase 12)
- CACNA1D (calcium voltage-gated channel subunit alpha1 D)
- CACYBP (calcyclin binding protein)
- CBFA2T2 (CBFA2/RUNX1 partner transcriptional co-repressor 2)
- CCDC177 (coiled-coil domain containing 177)
- CCDC40 (coiled-coil domain 40 molecular ruler complex subunit)
- CDK2 (cyclin dependent kinase 2)
- CDK4 (cyclin dependent kinase 4)
- CDV3 (CDV3 homolog)
- CHRDL1 (chordin like 1)
- CLASP2 (cytoplasmic linker associated protein 2)
- CLCN7 (Cl-/H+ antiporter 7)
- CLEC1B (C-type lectin domain family 1 member B)
- CLPX (caseinolytic mitochondrial matrix peptidase chaperone subunit X)
- CNOT4 (CCR4-NOT transcription complex subunit 4)
- COL1A1 (collagen type I alpha 1 chain)
- CR2 (complement C3d receptor 2)
- CREBL2 (cAMP responsive element binding protein like 2)
- CRK (CRK proto-oncogene, adaptor protein)
- CRYGB (crystallin gamma B)
- CRYGC (crystallin gamma C)
- DCAF6 (DDB1 and CUL4 associated factor 6)
- DCP1A (decapping mRNA 1A)
- DDIT4 (DNA damage inducible transcript 4)
- DGCR6L (DiGeorge syndrome critical region gene 6 like)
- DIPK2B (divergent protein kinase domain 2B)
- DNAJC9 (DnaJ heat shock protein family (Hsp40) member C9)
- DSG2 (desmoglein 2)
- DTL (denticleless E3 ubiquitin protein ligase adapter)
- DTNB (dystrobrevin beta)
- DYRK1B (dual specificity tyrosine phosphorylation regulated kinase 1B)
- ELOVL6 (ELOVL fatty acid elongase 6)
- ELP4 (elongator acetyltransferase complex subunit 4)
- EPOR (erythropoietin receptor)
- EPRS1 (glutamyl-prolyl-tRNA synthetase 1)
- ERBB3 (erb-b2 receptor tyrosine kinase 3)
- ETAA1 (ETAA1 activator of ATR kinase)
- FAM120A (family with sequence similarity 120 member A)
- FAM163A (family with sequence similarity 163 member A)
- FFAR2 (free fatty acid receptor 2)
- FN1 (fibronectin 1)
- FOSL2 (FOS like 2, AP-1 transcription factor subunit)
- FOXM1 (forkhead box M1)
- FRS2 (fibroblast growth factor receptor substrate 2)
- FYN (FYN proto-oncogene, Src family tyrosine kinase)
- GMNN (geminin DNA replication inhibitor)
- GNB5 (G protein subunit beta 5)
- GRM8 (glutamate metabotropic receptor 8)
- GUCY1B2 (guanylate cyclase 1 soluble subunit beta 2 (pseudogene))
- GYS1 (glycogen synthase 1)
- H2AC11 (H2A clustered histone 11)
- HAT1 (histone acetyltransferase 1)
- HSPH1 (heat shock protein family H (Hsp110) member 1)
- IGHM (immunoglobulin heavy constant mu)
- IL12A (interleukin 12A)
- INVS (inversin)
- IPPK (inositol-pentakisphosphate 2-kinase)
- ITPR2 (inositol 1,4,5-trisphosphate receptor type 2)
- JAK3 (Janus kinase 3)
- KAT8 (lysine acetyltransferase 8)
- KAZALD1 (Kazal type serine peptidase inhibitor domain 1)
- KAZN (kazrin, periplakin interacting protein)
- KCNK5 (potassium two pore domain channel subfamily K member 5)
- KCNMA1 (potassium calcium-activated channel subfamily M alpha 1)
- KIAA0753 (KIAA0753)
- KLHL27 (kelch like family member 27)
- KRT4 (keratin 4)
- LILRB3 (leukocyte immunoglobulin like receptor B3)
- LOC440434
- MACF1 (microtubule actin crosslinking factor 1)
- MPC2 (mitochondrial pyruvate carrier 2)
- NAXD (NAD(P)HX dehydratase)
- NOTCH1 (notch receptor 1)
- NR0B1 (nuclear receptor subfamily 0 group B member 1)
- NR0B2 (nuclear receptor subfamily 0 group B member 2)
- NR1H2 (nuclear receptor subfamily 1 group H member 2)
- NRF1 (nuclear respiratory factor 1)
- NRSN2 (neurensin 2)
- NRTN (neurturin)
- NSUN5 (NOP2/Sun RNA methyltransferase 5)
- NXT1 (nuclear transport factor 2 like export factor 1)
- POU4F2 (POU class 4 homeobox 2)
- PPP2R3C (protein phosphatase 2 regulatory subunit B''gamma)
- PPP2R5B (protein phosphatase 2 regulatory subunit B'beta)
- RASA1 (RAS p21 protein activator 1)
- RNF34 (ring finger protein 34)
- RPL39L (ribosomal protein L39 like)
- SFI1 (SFI1 centrin binding protein)
- SMC1A (structural maintenance of chromosomes 1A)
- SPAG4 (sperm associated antigen 4)
- STK10 (serine/threonine kinase 10)
- STK39 (serine/threonine kinase 39)
- TBC1D1 (TBC1 domain family member 1)
- TCF12 (transcription factor 12)
- TRAP1 (TNF receptor associated protein 1)
- TRMT11 (tRNA methyltransferase 11)
- UBL4A (ubiquitin like 4A)
- ZNF287 (zinc finger protein 287)
- ZNF329 (zinc finger protein 329)

Down-regulated or lower (156):
LHCGR, KAT7, KNL1, ELOC, ELK4, BRAP, ACVR1, NOLC1, KSR1, DNAH17, GPR137, CYP51A1, CD7, GRN, PTPN1, RRP8, NUSAP1, TSKU, KCTD5, EIF2S2, DECR1, ARHGAP19, COL11A1, THAP11, HLA-DQB1,
PAX4, GADD45B, RENBP, ME2, ERBIN, ARRB2, CEP131, CHP2, PXN, TCP11L1, IQCH, BIRC2, BTBD3, PPP4C, AASS, PPAN, BCLAF1, PDE4DIP, SLC38A6, CERS4, BLZF1, ST3GAL6, SLC30A10, CDC42EP4, ANXA11,
MNAT1, CDKN2D, SMNDC1, COL4A3, AP3D1, CDC42EP2, AP3S2, PIGB, STAMBP, SLC5A6, EDN2, ARHGAP22, CLDN7, AQP7, KIAA0485, BAP1, SPDL1, PPP2R5D, KHDRBS3, CCDC81, CHD7, HOMER2, ADH1B, PRY, LRRC15,
AGPAT1, APC2, PTBP2, BCR, ALDH18A1, ADCY3, PNLIPRP2, CLSTN1, EIF3M, XBP1, KRT12, ARHGAP25, CYP2A6, ASPH, ADAM18, GTF2H3, YJU2, APBB2, CHD3, TAFAZZIN, ATF7IP, DTNA, FLJ42627, POP4, CPD,
ARMC9, PPP1R14B, CDC14B, C5, CTDP1, CEP135, AKT1, ASRGL1, CHRNA4, ITGB3, GABBR2, NKAPD1, NR2F6, RETREG2, ADSS2, ANXA10, RNASEH2A, POU3F2, EPS8L2, PLCE1, REX1BD, RAP1GAP, ADCY2, GORASP2, HEY1,
DRAM1, CDC42EP1, NUP133, BLOC1S1, TLCD3A, CADM1, DCUN1D4, STIMATE, PSMC4, DKFZP434A062, CTDSP1, ALDH6A1, JPT2, CD27, ARHGAP35, APOL5, ERAL1, ATP6V1D, KLK13, RGS2, BUB1, ADSL, CAPN10, ASAH1, SSBP2,
MCUR1, PPID, FDFT1, GJB5, CDC23, ASMT

Gene list: CPC006 HA1E 24H-BRD-K31342827-12.12
